Organism: Homo sapiens
Source: Harmonizome dataset LINCS L1000 CMAP CRISPR Knockout Consensus Signatures
Set type: gene perturbation
Association: gene-gene associations by differential expression of gene A following perturbation of gene B
Measurement: gene expression by L1000 assay

Increased expression (249):
EGR1, FIS1, HSPA1A, CCN2, CP, SERPING1, AKR1C3, PLAAT3, CCL2, AMOTL2, AKR1C2, HSPB8, H1-2, TBC1D9, MIR22HG, UCP2, SC5D, RGS5, PEG10, AKR1C1, PNN, AGR2, ASPN, GNG11, NBEA,
CXCL9, NXN, HSPB1, ASS1, ARHGAP29, ISG15, CXCL11, STK26, CXCL10, SLC38A1, NIT1, GEM, CCNA2, DDX3X, TXLNA, HSPA6, LGR4, KRT18, ARG2, CFB, POLR2D, MYC, SYNE3, TCTA, SMAD7,
SKIC2, AKAP9, KRT19, TFPI2, NBPF10, MFAP5, RIN2, AMDHD2, GLA, WASL, TIMP3, CCL8, H2BC12, MX1, TMPRSS4, MET, KRT7, ANKRD11, PDGFRL, BIK, TES, PPFIA1, LYPD1, FHL2, ADIRF,
ASNS, GPX3, CYP1B1, MMP2, CPB1, SLC7A11, PLXNB2, MAGEA3, LAMB3, INPP5A, SERPINB8, SH3BP4, RTN2, RBPMS, ATP1B1, PLIN1, ZBED2, COL16A1, DPT, GNAS, SHTN1, CALD1, LPAR2, TGFBI, TPP2,
SLC2A6, P4HTM, CRY1, CTSK, SLIT2, TCERG1, PAFAH1B1, TMEM135, DDX39A, PANK3, IFI44L, CREB1, COL14A1, SPAG9, LUC7L3, ZNF423, PROCR, TXNRD1, ALDH1A1, ADIPOQ, IRS1, ARGLU1, LAMB2, TAX1BP3, ROCK1,
TARS1, FBLN1, PALLD, MS4A6A, HMGCS1, CTSZ, INSR, DNMT1, BAZ2A, GAB2, CFD, PDGFC, SYNM, MTA1, MAGEA12, ABHD3, AGAP1, ST6GAL1, SLC24A3, CCL19, FADS3, PCMTD2, GABRE, WSB1, JMJD1C,
TRIB3, INPP4B, STC1, ZDHHC17, SERPINA5, KIDINS220, MFAP4, BHMT2, NOTCH2NLA, PRSS23, DIDO1, NPC1, DYNLL1, CCL20, DCLK1, MCM2, RPL10, UBR4, MCM7, FAM110B, TARDBP, REC8, RYBP, SETBP1, MAGEA1,
CPE, VTCN1, N4BP2L2, RTN1, COL15A1, TRRAP, ATP6V1C1, ANKRD10, PCP4, ASPH, CRYBG3, CAV1, TENT4A, AEBP1, TNFRSF10B, KMT5B, BAD, GRK5, YTHDF1, DMXL2, IGF2R, PMM2, SAMD4A, PAPOLA, ANXA3,
KDM6A, COMP, CARD10, GOLGA8A, SLC4A2, SELENOP, LAMA5, EIF4G1, L1CAM, UCKL1, STIP1, CAV2, RND3, DROSHA, REG1A, EPHA2, HNRNPDL, PLOD2, RSRC2, OGT, NCOA2, NR4A1, STK25, PCDH17, RAMP1,
HOXC6, TGM2, SRSF10, ANKRD17, ODC1, STC2, DAAM2, ZCCHC14, ASXL1, TRIO, C1QB, TACC2, EGR3, MAP4K5, CD40, BEX1, BST2, MECOM, GULP1, RSF1, LYST, PXDC1, CHAC1, SST

Decreased expression (250):
FABP7, S100A7, SELL, FABP5, PADI2, TYRP1, NEBL, GYPC, BCL2A1, IL2RG, RAD23B, DNAJA3, AK4, S100A8, CD59, DLK1, GJA1, PITX3, CHI3L2, LTF, PRKCQ, CXCL12, ARID4A, MAL, TMEM158,
SERPINE2, S100A12, CRELD2, HS2ST1, ALOX5AP, GPM6B, CLDN8, TREM1, ADD3, FGFR3, SPINK2, CSTA, ADO, PDIA3, PDE4B, HEY1, NDRG2, ANXA6, HBB, S100A9, SNCA, SET, CD3E, LAPTM5, IFITM1,
CST7, DIRAS3, ALCAM, GUCY2C, PCSK1N, IKBKE, CA12, COPS7A, FAR2, LY75, CRABP1, SLC4A4, NRN1, SLC5A6, TARP, RCAN1, KRT5, CTSS, ERAP2, ATP1A1, HPGD, MME, AQP3, ITM2A, SLC39A8,
LCP1, PIP5K1B, SPRR3, SOSTDC1, CD48, HOPX, FKBP10, MS4A1, TRIB2, KRT1, LMNB1, IL7R, BEX3, DNAJC7, ACTA2, FCGBP, FXYD3, SMARCD2, RUBCNL, CD52, MPO, LSP1, FBP1, PEBP1, FGFR4,
ABLIM1, BCL11B, PI3, SMAGP, HSDL2, PECR, MMP12, PPBP, SPRED2, CALML3, MT1HL1, RPP40, SERPINB5, SEMA5A, SSBP2, BMP7, ADAT1, VIPR1, ERLIN2, PRKCA, RPL36, FCN1, LAMP3, HLA-DRA, PLPBP,
NTS, RAB25, EIF2D, MT1H, PRG2, ERAP1, LORICRIN, DPEP1, HBD, LCK, DKK3, SPARC, ICAM3, SLC4A1, CRYBG1, DLST, ASCL1, WFDC1, MRPS18B, SPINK5, MAGT1, PTPRZ1, DYRK4, NIBAN1, LTBP1,
SPRR1B, ATP5PD, DDX11, CEMIP, PHLDA1, PRPF4, CD247, RFC2, CA2, CD74, CYTIP, TCEAL1, CD96, CDH3, RGS1, KRT6A, WNT5A, ATRAID, RNASE6, AOC1, PLP1, FGR, FCMR, TOX, CAPN3,
SELENOW, TFCP2L1, BAX, PMP2, ID4, TRMT2B, GPM6A, CLC, MOXD1, COLEC11, CTSD, TBX2, CD300A, TBC1D4, ARG1, SDC1, DCUN1D4, MRPS33, CPA3, SRPX2, LTA4H, PRR7, IGFBP4, SLC47A1, NRGN,
AMACR, GSTZ1, HSD11B2, PLBD1, FAM162A, GALNT12, UQCRC2, ADM, GGH, TMED9, SLC2A3, HSP90B2P, NPHS2, RHOH, RGS10, CCDC47, KLRB1, PLGRKT, C1orf54, COCH, CAMK2N1, CCR7, NES, ENO1, CORO1A,
AK5, TMEM45A, NOX1, POLE3, AHSP, KRT23, KCNN4, GPA33, KRT10, RSL1D1, ASH2L, SV2A, IMPA2, CNR1, HAL, PKP3, TCF7, MREG, COG7, MBOAT2, GCA, SOX10, GPR65, SULT1B1, KLHDC8A

Gene list: ADRA2C
adrenoceptor alpha 2C. Alpha-2-adrenergic receptors are members of the G protein-coupled receptor superfamily. They include 3 highly homologous subtypes: alpha2A, alpha2B, and alpha2C. These receptors have a critical role in regulating neurotransmitter release from sympathetic nerves and from adrenergic neurons in the central nervous system. The mouse studies revealed that both the alpha2A and alpha2C subtypes were required for normal presynaptic control of transmitter release from sympathetic nerves in the heart and from central noradrenergic neurons. The alpha2A subtype inhibited transmitter release at high stimulation frequencies, whereas the alpha2C subtype modulated neurotransmission at lower levels of nerve activity. This gene encodes the alpha2C subtype, which contains no introns in either its coding or untranslated sequences. [provided by RefSeq, Jul 2008] (NCBI Entrez Gene Database, 152)
Link: https://ncbi.nlm.nih.gov/gene/152
